Gene list: pregnenolone-4802
Species: Homo sapiens
Database: Harmonizome dataset CMAP Signatures of Differentially Expressed Genes for Small Molecules
Set type: small molecule perturbation
Association: gene-small molecule associations by differential expression of gene following small molecule perturbation
Measurement: gene expression by microarray

Increased expression (99):
EXOC5, NF1, NT5DC3, SNAPC3, EIF2S3, FNTB, OAS3, OSGIN2, VAMP2, ZNF695, WWP2, RNFT1, APC, HLA-DMB, SYBU, CDC14A, HEXA-AS1, SYDE1, EPN1, RUNX3, PRB1, TMEM212, SARM1, CDH10, KANK1,
KLHL24, AKAP7, MRC2, FUT6, SHANK2, TFPI2, IKZF1, ITGA6, MAFF, GLIPR1, DNAJC4, RRN3P1, EFNA3, CEMIP, RBBP9, GUSBP3, ADH7, PICALM, ATM, TPMT, ELN, NAA80, MERTK, KRT32, SBNO1,
FDX1, MCF2L, BTN2A2, INA, OVGP1, EPHA1, ALB, MZF1, SFTPB, GNG13, DOK1, CTSF, KCNN1, EXOC7, LLPH, AAK1, PARD6B, CYP27A1, ZNF473, STRA6, RPS14, SPTBN2, ANAPC5, MAN1A2, POLL,
ICOSLG, CA9, IFT27, RNF19A, CLDND1, ZNF639, TMPRSS2, MYL4, MAOB, VARS1, C1orf54, WSCD1, MTA2, GRIK5, ZNF652, STK3, CFLAR, SLC30A3, EGR3, PMAIP1, MMP16, GNL3L, TMPRSS15, SQLE

Decreased expression (99):
ABCC4, ALOX12P2, BCL9, BFSP1, BLNK, CALCOCO1, CAMTA2, CCDC186, CD79B, CD82, CDIPT, CDK3, CFAP44, CHST8, CNNM1, CRABP1, CRIP1, CST6, CYP2R1, DHX35, EPHA4, ERN2, FAM110B, FAM120C, FBXL15,
FBXO2, FLT4, FSTL3, GBP2, GPRC5C, H4C4, HIVEP3, HP1BP3, IFIT1, IFT54, JMJD4, KLF3, KLHL28, KRT31, LIF, LYRM9, MAB21L4, MAFG, MAN2C1, MC1R, MFSD12, MICAL3, MICOS10P1, MUC3B, NRTN,
ONECUT2, OR7E156P, ORAI3, PACS1, PCDHB3, PCDHGA10, PLA2G3, PLA2G4C, PRICKLE3, PRKAB2, RAD54L2, ROBO3, RPL23AP32, RPRD2, SECTM1, SEMA4A, SERPINE2, SETD1A, SIGIRR, SLC12A5, SLC35C1, SLC39A1, SLC44A1, SPSB1, STAG3L4,
STK16, STON1, SUN2, SYNC, TGFB1I1, TMEM121, TMEM53, TMUB2, TPK1, TPST2, TSGA10, UNC119, VPS50, XAB2, XRCC3, XYLT2, ZBTB48, ZMAT5, ZNF324, ZNF580, ZNF586, ZNF606, ZNF747, ZNF750
